Tumor cell survival in the presence of NK cells in D10, NK (activated natural killer) cells 0.5 Ratio of effector cells/target cells
Homo sapiens, BioGRID ORCS

Genes with a significant negative score are depleted in tumor cells exposed to NK cells, suggesting KO of the hit gene confers sensitivity to NK cells in tumor cells|Genes with a significant positive score are enriched in tumor cells exposed to NK cells, suggesting KO of the hit gene confers resistance to NK cells in tumor cells

Cells: D10 (Melanoma Cell Line)
Setup: NK cell exposure, 13 Days, NK (activated natural killer) cells 0.5 Ratio of effector cells/target cells
Phenotype: cell proliferation
Library: GECKO (CRISPRn, knockout, Cas9)
Format: Pool, positive and negative selection
Genes scored: 20530
Analysis: MaGeCK
Hit criterion: Score.1 (MAGeCK neg score) < 0.001 OR Score.2 (FDR) < 0.001 OR Score.3 (MAGeCK pos score) < 0.001 OR Score.4 (FDR) < 0.001
Study: Zhang Z (2022), PMID 35688159

Hits (478):
TRAF2, TBK1, VPS25, RNF31, SHARPIN, STUB1, RACK1, PTPMT1, PRKAR2A, CDIN1, CAPZB, EIF3H, ATP6V0D1, IKBKG, UBE2L3, PELO, BIRC2, LARP1, PTPN23, NSMCE1, DNLZ, CHUK, CPSF6, RBBP4, SMC5,
ELP3, LSM11, INTS15, NAA10, NAA20, CRCP, SNF8, G6PD, GTF2H3, STRAP, PPA2, RBCK1, XIAP, DDX18, GEMIN4, USP14, SLC7A6OS, NAA25, RB1CC1, DPAGT1, AZI2, UBE2D3, CHMP6, SREK1, CNOT2,
HYPK, SINHCAF, ZBTB10, CCT8, NUBP2, MYC, MIS18A, TRAF6, POP5, DDB1, NAE1, DROSHA, ELP6, PSMD4, ATP6V0C, RBM14, SMC6, RAD9A, HSPA14, PCID2, ENY2, TRADD, RBX1, HJURP, SIK1,
ERCC3, DUSP4, UBE2N, MAP3K7, GTF3C5, CIAO1, CSNK1A1, CFLAR, GPKOW, PABPC1, UBA3, MAX, ATG16L1, SETD1B, MRPS12, CPSF2, LRATD2, SNRNP40, CDS2, CSTF1, TFDP1, SSU72, TSLIG1, INTS13, WDR82,
ARL2, RCC1, NKAPD1, L3MBTL2, VPS28, NFKB2, CASTOR2, TAF1C, PSMG1, PPP4C, GAPDH, MARS2, GET4, EWSR1, DGCR8, RBM14-RBM4, MOCS3, TRIM77, BORA, UBR4, GEMIN5, TTF1, B3GAT1, FDX2, SCAF4,
WDR1, DNM1, PSMG4, THYN1, CIAO2B, PHF8, TBCD, TRNT1, RELA, BUD31, TRAPPC4, FDXR, TNIP1, EXOSC7, DDX17, SYMPK, SLC25A26, CPSF3, NUDT21, SRP68, RTCB, RABGGTA, IPO11, OTUB1, POLR1B,
TELO2, SHQ1, SOD1, YPEL5, HECTD1, TSFM, POU2F1, YARS1, NSMCE4A, ABCB7, KDM6A, CYB561D2, POMZP3, NSMCE3, TAF1B, POP7, UROD, RNF19B, HSD17B10, VMP1, CCNH, ZNF513, ZNF613, LCN9, TSC2,
RBM12, SLC35A2, SNRNP70, FUT7, GPN2, PDS5A, HPN, GEMIN7, XRN1, RABL6, DHX33, RPUSD4, DUX4L8, CHMP7, TSEN34, POLR1C, UBE2M, CTNNBIP1, SBNO2, MRPL36, TSC1, SPRY2, BHLHE40, METTL14, SMCO4,
WDR38, NDOR1, CTCF, TP53RK, MCM3, MIR3689A, CNIH2, PPP1R2, PDLIM4, RIN1, COL9A3, METTL16, FANCG, ACER3, MAPKAP1, RPP38, GTF2E1, LTO1, PHF12, AFG2B, KCMF1, TAF3, LCE2D, GTF3C4, DRAP1,
MIR4468, MRPS26, PKM, AIP, ACTR8, CFL1, GTF2E2, ZC3H8, TAF2, IST1, TUBA8, CD248, SARS2, SNAPC2, FLG2, GTF2H2, DDX39B, THOC3, LSM10, GGPS1, GNB1L, CMPK1, IKBKB, CFAP298, SKP1,
GTF3C2, SLC38A9, NCBP1, STK11, GABPA, GINS4, METTL21A, GEMIN8, SNUPN, HTATSF1, RAD1, GNPNAT1, SYS1, MIR4274, BARD1, RPS25, MATR3, NMT1, SNAPC3, OSGEP, ATG101, NPAT, TRMT112, CARM1, NOTCH1,
SAMD4A, MED6, CSTF3, CARS2, MRPL3, CUL1, THG1L, CCN4, RBM18, CCNK, SDHD, OR1J1, CDK2AP1, RNF103-CHMP3, CHMP3, MIR5100, MAEA, CABIN1, YIF1A, FBXO42, MVD, XPC, FLG, MVK, UBA2,
ATP6V0B, TINF2, RPRD1B, PSMG2, FBXW11, TAB2, PCGF6, SRP19, DCTN6, NSMCE2, NFAT5, SLC22A17, CDCA7L, AASDHPPT, SYCE3, TRA2B, PRPF6, HOXC9, MRPL21, UTP23, NUP210, SLC17A3, SLC29A4, SPMAP2L, ZNF319,
NRBF2, APOBEC2, ADGRE5, ZNF91, DNAJA1, ZNF662, KHDRBS1, CREBBP, ATP2A1, FRRS1, HSD3B1, PAN2, TMEM161A, CTSW, CDKN1B, NTSR2, C3AR1, MIR519B, ZFTRAF1, PCIF1, CACNG7, GDAP2, FADD, FAM9A, SOX5,
GPX5, ZNF18, TMC5, LEO1, VSTM2B, GNAQ, BACH2, HAPSTR1, HERC4, OR10H2, MIR942, CCN2, TTF2, H2AC6, SYNCRIP, ADO, PPP1R3G, AMPD1, H2BC11, TADA1, FBXO33, LY96, BCO1, ODF2, IQCF2,
SYNGAP1, CASP8, BAG2, EIF4A1, HAO2, APOE, MIR4744, FOXJ1, INPP5D, XRCC1, TNPO2, CTTNBP2NL, UQCRFS1, TMEM179, KCTD5, ICAM1, JAK1, JAK2, KMT2A, PLEKHG6, ATXN2L, TNFRSF1A, LANCL1, KRTAP5-3, EBLN1,
GOLIM4, ATXN1, TSPYL5, ZNF576, GATA4, FYN, CYLD, ALX3, CLK3, CDC37, PRKACA, SERPINB6, GPX6, KLK8, BPHL, PTPN22, CNOT11, ATE1, TRPM4, NOTCH2, IBTK, TFAP4, MLXIPL, LTBR, CSK,
SMG9, CDK13, MNT, PDE10A, PRKACB, DPYD, GNAI3, MIR6083, MIR920, STAG2, MIR4266, ADAM30, C2orf80, BCKDHB, SRGAP2, CYP11A1, CD58, JKAMP, ZNF485, STK32B, GCG, CCNL1, PDE4B, MAGEE1, ANO4,
TBX15, MIR19B2, ZNF816, TNFAIP3, GAS7, UPK1B, OVGP1, KIF21A, KCNA2, VSNL1, ZNF32, VAV3, FLOT1, HS2ST1, BTN3A1, RIPK1, SP1, HSP90AB1, MIR579, MTF1, PRH2, CNOT1, CYRIB, SP3, DYRK1A,
PFKP, CNBP, SLC30A1
